# Chaetocin

Organism: Homo sapiens
Source: Enrichr library LINCS L1000 Chem Pert Consensus Sigs
Set type: genes differentially expressed after treatment with a drug or compound
Resource: https://maayanlab.cloud/sigcom-lincs/#/Download

Up-regulated or higher (243):
ABCC2, ABCG2, ACAT1, AGA, AK1, AKAP12, AKR1B10, AKR1C1, AKR1C2, AKR1C3, ALDH3A1, ANKRD10, AP1S2, APOBEC3B, ARC, ARPC1B, ASNS, ASPM, ATP6V1C1, AURKA, BAG2, BAG3, BANF1, BBIP1, BHMT2,
BIRC5, BUB1, CACYBP, CBR3, CCNB2, CD14, CD200, CD38, CDC20, CDK1, CDKN2C, CDKN3, CDO1, CENPF, CENPU, CENPX, CEP55, CETN3, CHEK2, CHI3L2, CHMP4A, CHORDC1, CKS1B, CKS2, CLEC3B,
CLGN, CLU, COL6A2, COMMD3, COXFA4L2, CRIP1, CRYAB, CXCL1, CXCL5, CXCL6, CXCL8, CYB5R4, CYBA, DCLK1, DDIT3, DLGAP5, DNAJA1, DNAJB1, DNAJB4, DNTT, DSG3, DUT, EFCAB11, EIF5A, ENG,
ENPEP, EPHX1, ERG, EZH2, FABP5, FAM111A, FCGRT, FRZB, FTH1, FYB1, G6PD, GATM, GCLM, GGH, GLA, GMFG, GNG11, GTSE1, HHEX, HMGB1, HMGB2, HMGCS1, HMMR, HMOX1, HNRNPA2B1,
HOXC10, HOXC6, HPCAL1, HSP90AA1, HSPA1A, HSPA2, HSPA4L, HSPA6, HSPA8, HSPD1, HSPE1, HSPH1, HTATIP2, ICAM2, ID3, IFI30, IFT27, IL13RA2, INHBE, INSIG1, ITGAE, ITGB3BP, JMJD6, KIF14, KIF18B,
KIF20A, KIF23, KIF4A, KPNA2, KRT19, KYNU, LACTB2, LEF1, LTBP3, LYRM1, MAD2L1, MAFB, MAGEA3, MAOB, MCM5, MCTP1, ME1, MICB, MKI67, MLLT11, MRPL18, MS4A4A, MS4A6A, MTIF2, NCAPG2,
NDC80, NEK2, NETO2, NHERF1, NIT2, NMB, NPL, NQO1, NR0B1, NRCAM, NUSAP1, ODC1, OIP5, OSTF1, PAN2, PBK, PCDH9, PCLAF, PENK, PGD, PIMREG, PIR, PLA2G2A, PLK1, PLK2,
POPDC3, PRC1, PRIM1, PRKCB, PRPSAP1, PTGES3, PTTG1, RANBP1, RGS2, RIDA, RPA3, RRM2, RXYLT1, S100P, SCD, SERPINA6, SERPINF1, SERPINH1, SFRP4, SH3BGR, SLC3A2, SLC7A11, SNX10, SPA17, SPAG5,
SPC25, SPR, SQSTM1, STC2, STEAP1, STIP1, SULT1A1, SULT1A2, TACC3, TALDO1, TDO2, TEX30, THBD, TK1, TKT, TMEM14A, TMSB15A, TNC, TNFAIP6, TOP2A, TPK1, TPM4, TPRKB, TPX2, TRIB3,
TSPAN13, TSPAN7, TTK, TUBD1, TXN, TXNRD1, UBE2C, UBE2S, UCHL1, UFD1, UGDH, UPF3A, VCAM1, VRK1, ZDHHC6, ZNF274, ZWILCH, ZWINT

Down-regulated or lower (247):
PIP4K2B, HIP1R, CELF2, CILP, ARMCX2, DDX21, NACC2, HMGA2, PCCA, TMX4, HOPX, PTCH1, UBAP2, ZNF395, PER1, OXTR, RPS6KA2, PLEKHA5, PKP2, RANBP6, CNN1, NOP16, REXO2, PEG10, CCND2,
GSPT2, KANK1, POGK, SLC26A2, NKX2-1, FNBP1L, IRF6, LRRC17, RGS13, BCL2L1, MAP3K4, PXDN, SFTPB, AMIGO2, RRS1, TXNIP, COL4A5, ZER1, MRPL15, NXN, TMEM63A, DAAM1, ZBTB16, FOXO1, MS4A1,
GCC2, MREG, MAP4K3, ADARB1, ANKRD27, ARID5B, SPRY1, IFITM3, ZNF451, MEIS1, DNMBP, F2RL1, ZDHHC11, ATP1A1, NUAK1, TMCC2, DTX4, ABCA1, SNX4, SLC25A36, DKK3, PYGB, SCNN1A, ZNF12, ATXN1,
SCGB2A1, SLC38A2, PEX11B, BNIP3L, MRPS2, RFTN1, FILIP1L, ANOS1, LDHB, ALDH2, RUFY2, CKB, KPNA6, PTGS2, PIM1, ADO, BLCAP, DMD, SECISBP2L, YTHDF3, PCP4, ZFP36L1, PIK3R1, TAF1D, DIDO1,
PLEKHJ1, CCNG1, INAVA, SEC23A, FLG, GRAMD2B, IFITM1, PNMA2, ZCCHC24, OPTN, CPA3, SEMA3C, TNFRSF10B, MECOM, DRAM1, TIMM9, HLA-B, QSOX1, DUSP4, PLXNA1, MAN2A1, CEBPD, HECA, IFI16, FOXO3,
SEMA6A, MICAL2, FBXO11, ABCF3, MPZL2, RBM38, PDCD4, BTBD3, DLG5, XPC, SESN1, KLHL9, WNK1, TMEM165, TRIM22, LEFTY1, OXSR1, A2M, CD55, ZNF217, ATXN7L3B, BEX3, TNS3, NPTX1, SPARC,
ARHGAP29, TP53BP2, BTG2, GPC4, LPP, VCL, F3, FBXO34, ATP2A2, FNTA, PLLP, SPON1, ORAI3, SGK1, EFR3A, EREG, PGRMC2, DICER1, MARCKS, ZFP36L2, COG2, KLF5, TSC22D1, TNS1, SFTPA2,
MYH10, APOD, RSBN1, DNM3, PDP1, VGLL4, ARL5A, NAV2, MYC, BACH1, TIPARP, MT1X, SACM1L, MLEC, STAT3, TNKS, TFEB, THBS1, RCL1, RRAS2, WASHC4, CDKN1B, RAB11FIP1, EPS15, FBN2,
BASP1, AREG, FBLN1, B4GALT5, CDKN1A, TMEM43, PPM1B, TGFBR3, TSC22D3, CHST2, FNDC3B, PANK3, SORL1, LRIG1, KLC1, CHIT1, RPP38, MSMB, FABP4, NFIL3, PAFAH1B1, AOC1, EHF, DDX42, MGLL,
SINHCAF, GABARAPL1, SEMA5A, CELF1, SCGB1A1, LMOD1, DPYSL3, CYP4B1, SMARCA1, KLHDC2, ITGA3, NFKBIA, FLRT3, ANKRD46, LTBP1, SDC4, SRPX, PSTPIP2, BEX4, NR2F6, MBOAT2, TSPYL4
